Organism: Homo sapiens
Source: Harmonizome dataset CMAP Signatures of Differentially Expressed Genes for Small Molecules
Set type: small molecule perturbation
Association: gene-small molecule associations by differential expression of gene following small molecule perturbation
Measurement: gene expression by microarray

Increased expression (98):
- FZR1 (fizzy and cell division cycle 20 related 1)
- TPR (translocated promoter region, nuclear basket protein)
- ANGPT4 (angiopoietin 4)
- URB2 (URB2 ribosome biogenesis homolog)
- PI4K2A (phosphatidylinositol 4-kinase type 2 alpha)
- TNFRSF13B (TNF receptor superfamily member 13B)
- AP1S1 (adaptor related protein complex 1 subunit sigma 1)
- SMPDL3B (sphingomyelin phosphodiesterase acid like 3B)
- COPE (coat protein complex I subunit epsilon)
- GRIP2 (glutamate receptor interacting protein 2)
- ZBTB17 (zinc finger and BTB domain containing 17)
- NMBR (neuromedin B receptor)
- NID2 (nidogen 2)
- BAZ1B (bromodomain adjacent to zinc finger domain 1B)
- TAOK2 (TAO kinase 2)
- SRP72 (signal recognition particle 72)
- TMCC1 (transmembrane and coiled-coil domain family 1)
- MTAP (methylthioadenosine phosphorylase)
- MXD3 (MAX dimerization protein 3)
- GLG1 (golgi glycoprotein 1)
- ESR1 (estrogen receptor 1)
- IQCK (IQ motif containing K)
- RUNX1 (RUNX family transcription factor 1)
- SNRK (SNF related kinase)
- CHRNA10 (cholinergic receptor nicotinic alpha 10 subunit)
- FAM50B (family with sequence similarity 50 member B)
- PID1 (phosphotyrosine interaction domain containing 1)
- LRIG2 (leucine rich repeats and immunoglobulin like domains 2)
- IGHM (immunoglobulin heavy constant mu)
- PRF1 (perforin 1)
- LMCD1 (LIM and cysteine rich domains 1)
- PNMA2 (PNMA family member 2)
- MANBA (mannosidase beta)
- NOTCH4 (notch receptor 4)
- SLC14A1 (solute carrier family 14 member 1 (Kidd blood group))
- VAV2 (vav guanine nucleotide exchange factor 2)
- BNIP1 (BCL2 interacting protein 1)
- LHX1 (LIM homeobox 1)
- PPP1R7 (protein phosphatase 1 regulatory subunit 7)
- HIC2 (HIC ZBTB transcriptional repressor 2)
- SAMD4A (sterile alpha motif domain containing 4A)
- SIX3 (SIX homeobox 3)
- STAB2 (stabilin 2)
- TEF (TEF transcription factor, PAR bZIP family member)
- IRAK4 (interleukin 1 receptor associated kinase 4)
- NDUFAF7 (NADH:ubiquinone oxidoreductase complex assembly factor 7)
- SLC43A3 (solute carrier family 43 member 3)
- CFLAR (CASP8 and FADD like apoptosis regulator)
- MYH2 (myosin heavy chain 2)
- STX2 (syntaxin 2)
- KMT5A (lysine methyltransferase 5A)
- DESI2 (desumoylating isopeptidase 2)
- FUT6 (fucosyltransferase 6)
- CORO2A (coronin 2A)
- YY1 (YY1 transcription factor)
- KRT75 (keratin 75)
- GTF2A1 (general transcription factor IIA subunit 1)
- AMFR (autocrine motility factor receptor)
- TRIM62 (tripartite motif containing 62)
- HOOK1 (hook microtubule tethering protein 1)
- CD82 (CD82 molecule)
- C1QTNF1 (C1q and TNF related 1)
- HDAC7 (histone deacetylase 7)
- KCTD13 (potassium channel tetramerization domain containing 13)
- RTEL1 (regulator of telomere elongation helicase 1)
- FGFR1 (fibroblast growth factor receptor 1)
- ASB1 (ankyrin repeat and SOCS box containing 1)
- ZNF710 (zinc finger protein 710)
- SLC17A5 (solute carrier family 17 member 5)
- OSBPL10 (oxysterol binding protein like 10)
- USP46 (ubiquitin specific peptidase 46)
- AIM2 (absent in melanoma 2)
- MRTFA (myocardin related transcription factor A)
- DDX6 (DEAD-box helicase 6)
- TESPA1 (thymocyte expressed, positive selection associated 1)
- DPF3 (double PHD fingers 3)
- LILRB3 (leukocyte immunoglobulin like receptor B3)
- DBF4B (DBF4B-CDC7 kinase regulatory subunit)
- VPS53 (VPS53 subunit of GARP complex)
- TFIP11 (tuftelin interacting protein 11)
- ALDH1L1 (aldehyde dehydrogenase 1 family member L1)
- TBX10 (T-box transcription factor 10)
- EPHB2 (EPH receptor B2)
- SOS2 (SOS Ras/Rho guanine nucleotide exchange factor 2)
- KRT6B (keratin 6B)
- MTMR7 (myotubularin related protein 7)
- RBFOX2 (RNA binding fox-1 homolog 2)
- PRDX2 (peroxiredoxin 2)
- ADTRP (androgen dependent TFPI regulating protein)
- ATP10A (ATPase phospholipid transporting 10A (putative))
- RHPN1-AS1 (RHPN1 antisense RNA 1)
- TRIM2 (tripartite motif containing 2)
- EDN1 (endothelin 1)
- IKZF1 (IKAROS family zinc finger 1)
- EPHA5 (EPH receptor A5)
- FLJ11292
- PMS2P3 (PMS1 homolog 2, mismatch repair system component pseudogene 3)
- KCNJ5 (potassium inwardly rectifying channel subfamily J member 5)

Decreased expression (98):
ABHD4, ABITRAM, ACP2, AKR1B1, ANAPC2, ARHGEF28, ATF7IP2, BANK1, BDH1, BIRC3, BRIP1, C1orf56, C21orf91, CARMIL1, CHRM3, CHST12, CLCN5, COBL, CTSD, CXCL3, CYP20A1, CYP27A1, CYP2J2, DCAF17, DHX35,
DYNC1I1, EGF, EN2, EPPK1, ERN2, FSD1, GMIP, H2AC17, HELZ, IFT54, ITPKB, JHY, KIFAP3, KLHL12, LOC100286895, LOC730101, LPAR6, LRRK1, LZTS3, MACF1, MAP3K2, MAP3K3, MAP6D1, MBIP, MITF,
MKS1, MMACHC, MYO19, NHEJ1, NOTCH1, NPM3, NR2C2, PAK6, PAQR6, PCID2, PDLIM2, PGGT1B, PLEKHA2, PLEKHA6, PRKAA1, PTPN6, PXDC1, RAB33B, RANBP17, RARS1, RMC1, RNF121, RNF19A, RPAP2, RUSC2,
SCYL2, SLC35G2, SLC37A1, SPAG4, STX17, SUZ12P1, TAF15, TBX19, TGFB3, TGS1, TMCC2, TMEM212, TNK1, USP27X, WDR37, WDR91, XAB2, XRCC1, ZDHHC18, ZMYM1, ZNF34, ZNF8, ZSCAN31

Gene set: pyridoxine-5813
